Compound: sulfanilamide
Species: Homo sapiens
Database: DSigDB
Evidence: expression signature from Connectivity Map microarrays

Down in PC3 cells (1):
RPL37A
